Silac plk exogenous interactome obtained, PMC4973331 (Table1)
Homo sapiens, Enrichr library Table Mining of CRISPR Studies

Study: PMC4973331
Set type: hits from tables of published CRISPR screens

Genes (10):
FAF2, TRAF7, ACAD9, ITPR1, SSBP1, IGF2BP2, HUWE1, CASP8, PLK3, CDC73
